CPC002 PC3 24H-pd 102807-10.0
Homo sapiens, Enrichr library LINCS L1000 Chem Pert

Set type: genes differentially expressed after treatment with a drug or compound
Resource: https://clue.io/

Up-regulated or higher (34):
CTR9, CLEC1B, GOLGA8A, HBB, HS2ST1, SCYL3, DPT, AKR1A1, TAF1A, DUSP22, RAD50, NOS3, CORO1A, CLDN18, LRPAP1, RAE1, PIP4K2A, CDC27, PLS1, FLT1, ATP6V0A2, HAX1, AURKA, ALDH9A1, ASCL3,
NHLRC2, TIPARP, CBLL1, DIPK2B, FST, ATXN2L, KIAA0753, ALDOA, GPER1

Down-regulated or lower (29):
- PRKCI (protein kinase C iota)
- FGA (fibrinogen alpha chain)
- CEP85 (centrosomal protein 85)
- ASB8 (ankyrin repeat and SOCS box containing 8)
- ALDH3A2 (aldehyde dehydrogenase 3 family member A2)
- CSGALNACT2 (chondroitin sulfate N-acetylgalactosaminyltransferase 2)
- P2RY2 (purinergic receptor P2Y2)
- PTPRC (protein tyrosine phosphatase receptor type C)
- ASAP3 (ArfGAP with SH3 domain, ankyrin repeat and PH domain 3)
- ACSBG1 (acyl-CoA synthetase bubblegum family member 1)
- TNIP1 (TNFAIP3 interacting protein 1)
- NCR3 (natural cytotoxicity triggering receptor 3)
- APOA1 (apolipoprotein A1)
- RNMT (RNA guanine-7 methyltransferase)
- ADRB3 (adrenoceptor beta 3)
- SCRN1 (secernin 1)
- CLCA2 (chloride channel accessory 2)
- GPX7 (glutathione peroxidase 7)
- APC2 (APC regulator of Wnt signaling pathway 2)
- LDLRAP1 (low density lipoprotein receptor adaptor protein 1)
- C19orf53 (chromosome 19 open reading frame 53)
- AHCYL2 (adenosylhomocysteinase like 2)
- ARHGAP35 (Rho GTPase activating protein 35)
- ITCH (itchy E3 ubiquitin protein ligase)
- NRSN2 (neurensin 2)
- MAP2K2 (mitogen-activated protein kinase kinase 2)
- ITIH4 (inter-alpha-trypsin inhibitor heavy chain 4)
- ANKRA2 (ankyrin repeat family A member 2)
- GRN (granulin precursor)
